# CPC013 HA1E 6H-BRD-K19166598-10.0

Organism: Homo sapiens
Source: Enrichr library LINCS L1000 Chem Pert
Set type: genes differentially expressed after treatment with a drug or compound
Resource: https://clue.io/

Up-regulated or higher (116):
- CCDC144A (coiled-coil domain containing 144A)
- RIMS2 (regulating synaptic membrane exocytosis 2)
- PATJ (PATJ crumbs cell polarity complex component)
- PLXNA1 (plexin A1)
- KRIT1 (KRIT1 ankyrin repeat containing)
- SPPL2B (signal peptide peptidase like 2B)
- NR0B2 (nuclear receptor subfamily 0 group B member 2)
- PLP1 (proteolipid protein 1)
- SLC30A10 (solute carrier family 30 member 10)
- PLSCR4 (phospholipid scramblase 4)
- MNAT1 (MNAT1 component of CDK activating kinase)
- NABP1 (nucleic acid binding protein 1)
- IGF1R (insulin like growth factor 1 receptor)
- RFPL2 (ret finger protein like 2)
- ALOX5AP (arachidonate 5-lipoxygenase activating protein)
- SRPK3 (SRSF protein kinase 3)
- OR1D2 (olfactory receptor family 1 subfamily D member 2)
- LMX1B (LIM homeobox transcription factor 1 beta)
- PLXDC1 (plexin domain containing 1)
- PPFIBP2 (PPFIB scaffold protein 2)
- IL22RA1 (interleukin 22 receptor subunit alpha 1)
- PRX (periaxin)
- PODXL (podocalyxin like)
- CMAS (cytidine monophosphate N-acetylneuraminic acid synthetase)
- AQP1 (aquaporin 1 (Colton blood group))
- SLC38A7 (solute carrier family 38 member 7)
- NR3C1 (nuclear receptor subfamily 3 group C member 1)
- CAT (catalase)
- DUOX2 (dual oxidase 2)
- ZNF93 (zinc finger protein 93)
- SLC3A2 (solute carrier family 3 member 2)
- CARMIL1 (capping protein regulator and myosin 1 linker 1)
- ADH5 (alcohol dehydrogenase 5 (class III), chi polypeptide)
- SERPINB13 (serpin family B member 13)
- KCNK5 (potassium two pore domain channel subfamily K member 5)
- NOLC1 (nucleolar and coiled-body phosphoprotein 1)
- POU3F2 (POU class 3 homeobox 2)
- SLC29A1 (solute carrier family 29 member 1 (Augustine blood group))
- IGFBP1 (insulin like growth factor binding protein 1)
- NR2E3 (nuclear receptor subfamily 2 group E member 3)
- PPIA (peptidylprolyl isomerase A)
- IL17RC (interleukin 17 receptor C)
- PLSCR2 (phospholipid scramblase 2)
- ZNF839 (zinc finger protein 839)
- ZRSR2 (zinc finger CCCH-type, RNA binding motif and serine/arginine rich 2)
- NPHP4 (nephrocystin 4)
- NTRK2 (neurotrophic receptor tyrosine kinase 2)
- TAOK2 (TAO kinase 2)
- PLS3 (plastin 3)
- HAVCR1 (hepatitis A virus cellular receptor 1)
- QKI (QKI, KH domain containing RNA binding)
- GAPDH (glyceraldehyde-3-phosphate dehydrogenase)
- KIF5C (kinesin family member 5C)
- MVB12B (multivesicular body subunit 12B)
- TAF4 (TATA-box binding protein associated factor 4)
- POLR1HASP (POLR1H antisense, pseudogene)
- LPAR2 (lysophosphatidic acid receptor 2)
- ARID4B (AT-rich interaction domain 4B)
- FERMT2 (FERM domain containing kindlin 2)
- PTK2B (protein tyrosine kinase 2 beta)
- SERPINB3 (serpin family B member 3)
- LSM14A (LSM14A mRNA processing body assembly factor)
- RPL18 (ribosomal protein L18)
- KLHL35 (kelch like family member 35)
- IGKC (immunoglobulin kappa constant)
- SRC (SRC proto-oncogene, non-receptor tyrosine kinase)
- BNIP3 (BCL2 interacting protein 3)
- VEGFA (vascular endothelial growth factor A)
- SSTR3 (somatostatin receptor 3)
- PLXNB1 (plexin B1)
- ABCA6 (ATP binding cassette subfamily A member 6)
- POLR3F (RNA polymerase III subunit F)
- DTNA (dystrobrevin alpha)
- NOTCH1 (notch receptor 1)
- ADAMTS7 (ADAM metallopeptidase with thrombospondin type 1 motif 7)
- CA4 (carbonic anhydrase 4)
- MYO10 (myosin X)
- PLCE1 (phospholipase C epsilon 1)
- CCL25 (C-C motif chemokine ligand 25)
- TM4SF1 (transmembrane 4 L six family member 1)
- RPL31 (ribosomal protein L31)
- SPN (sialophorin)
- SLC38A6 (solute carrier family 38 member 6)
- PRPF4 (pre-mRNA splicing tri-snRNP complex factor PRPF4)
- CEBPZ (CCAAT enhancer binding protein zeta)
- HUNK (hormonally up-regulated Neu-associated kinase)
- GRM4 (glutamate metabotropic receptor 4)
- UTP14A (UTP14A small subunit processome component)
- SNAPC3 (small nuclear RNA activating complex polypeptide 3)
- SRGN (serglycin)
- HSPG2 (heparan sulfate proteoglycan 2)
- L1CAM (L1 cell adhesion molecule)
- CHD5 (chromodomain helicase DNA binding protein 5)
- MLNR (motilin receptor)
- LILRB3 (leukocyte immunoglobulin like receptor B3)
- SOD2 (superoxide dismutase 2)
- CBLL1 (Cbl proto-oncogene like 1)
- CTF1 (cardiotrophin 1)
- PLVAP (plasmalemma vesicle associated protein)
- SLC22A1 (solute carrier family 22 member 1)
- SQLE (squalene epoxidase)
- INHBE (inhibin subunit beta E)
- HDAC6 (histone deacetylase 6)
- BMP1 (bone morphogenetic protein 1)
- SPINK2 (serine peptidase inhibitor Kazal type 2)
- ZNRF4 (zinc and ring finger 4)
- SYNRG (synergin gamma)
- TRAM2 (translocation associated membrane protein 2)
- C5 (complement C5)
- ZP2 (zona pellucida glycoprotein 2)
- RNASEH2A (ribonuclease H2 subunit A)
- RFX1 (regulatory factor X1)
- PPP1R14B (protein phosphatase 1 regulatory inhibitor subunit 14B)
- DSG2 (desmoglein 2)
- ERC2 (ELKS/RAB6-interacting/CAST family member 2)
- KIF5B (kinesin family member 5B)

Down-regulated or lower (54):
- DHRS7B (dehydrogenase/reductase 7B)
- SBSPON (somatomedin B and thrombospondin type 1 domain containing)
- TOP2A (DNA topoisomerase II alpha)
- TNFRSF4 (TNF receptor superfamily member 4)
- GCAT (glycine C-acetyltransferase)
- ASAP3 (ArfGAP with SH3 domain, ankyrin repeat and PH domain 3)
- P2RY2 (purinergic receptor P2Y2)
- CYP2A7 (cytochrome P450 family 2 subfamily A member 7)
- CAPRIN2 (caprin family member 2)
- ESRRA (estrogen related receptor alpha)
- CYP1A1 (cytochrome P450 family 1 subfamily A member 1)
- APLNR (apelin receptor)
- ARTN (artemin)
- C9 (complement C9)
- BABAM2 (BRISC and BRCA1 A complex member 2)
- HLA-DRA (major histocompatibility complex, class II, DR alpha)
- IKBKE (inhibitor of nuclear factor kappa B kinase subunit epsilon)
- COPB2 (coat protein complex I subunit beta 2)
- QTMAN (queuosine-tRNA mannosyltransferase)
- CIB2 (calcium and integrin binding family member 2)
- AIMP2 (aminoacyl tRNA synthetase complex interacting multifunctional protein 2)
- CRYZ (crystallin zeta)
- LYRM1 (LYR motif containing 1)
- EEF1D (eukaryotic translation elongation factor 1 delta)
- ASIC2 (acid sensing ion channel subunit 2)
- CDK2 (cyclin dependent kinase 2)
- TBC1D31 (TBC1 domain family member 31)
- LINC01565 (long independently transcribed non-coding RNA 1565)
- DCAF7 (DDB1 and CUL4 associated factor 7)
- STAMBP (STAM binding protein)
- BCAT1 (branched chain amino acid transaminase 1)
- FGA (fibrinogen alpha chain)
- PRKCQ (protein kinase C theta)
- ETHE1 (ETHE1 persulfide dioxygenase)
- AFM (afamin)
- DNAJC22 (DnaJ heat shock protein family (Hsp40) member C22)
- CYTL1 (cytokine like 1)
- FLT1 (fms related receptor tyrosine kinase 1)
- BEND5 (BEN domain containing 5)
- RSU1 (Ras suppressor protein 1)
- SCP2 (sterol carrier protein 2)
- TIPARP (TCDD inducible poly(ADP-ribose) polymerase)
- SINHCAF (SIN3-HDAC complex associated factor)
- POP4 (POP4 ribonuclease P/MRP subunit)
- GGA1 (golgi associated, gamma adaptin ear containing, ARF binding protein 1)
- CXCR3 (C-X-C motif chemokine receptor 3)
- CENPM (centromere protein M)
- ARHGAP25 (Rho GTPase activating protein 25)
- BRD3 (bromodomain containing 3)
- CASP2 (caspase 2)
- DNAJC9 (DnaJ heat shock protein family (Hsp40) member C9)
- CALML5 (calmodulin like 5)
- ADGRB3 (adhesion G protein-coupled receptor B3)
- CCL18 (C-C motif chemokine ligand 18)
